Set: PSMA7
Species: Homo sapiens
Database: Harmonizome dataset LINCS L1000 CMAP CRISPR Knockout Consensus Signatures
Description: proteasome (prosome, macropain) subunit, alpha type, 7. The 26S proteasome is a multicatalytic proteinase complex with a highly ordered structure composed of 2 complexes, a 20S core and a 19S regulator. The 20S core is composed of 4 rings of 28 non-identical subunits; 2 rings are composed of 7 alpha subunits and 2 rings are composed of 7 beta subunits. Proteasomes are distributed throughout eukaryotic cells at a high concentration and cleave peptides in an ATP/ubiquitin-dependent process in a non-lysosomal pathway. This gene encodes a member of the peptidase T1A family that functions as a 20S core alpha subunit. The encoded protein interacts with the hepatitis B virus X protein and plays a role in regulating hepatitis C virus internal ribosome entry site (IRES) activity, an activity essential for viral replication. The encoded protein also plays a role in the cellular stress response by regulating hypoxia-inducible factor-1alpha. A pseudogene of this gene is located on the long arm of chromosome 9. [provided by RefSeq, Jul 2012] (NCBI Entrez Gene Database, 5688)
Link: https://ncbi.nlm.nih.gov/gene/5688
Set type: gene perturbation
Association: gene-gene associations by differential expression of gene A following perturbation of gene B
Measurement: gene expression by L1000 assay

Increased expression (249):
MLLT11, HSPA1A, HSPB8, CFB, CA2, CLU, TNFSF10, TUBB2A, DEFB1, HMOX1, UCHL1, LCN2, CXCL14, CDKN1A, LGALS8, CX3CR1, FBLN1, MAFB, UFD1, BAG3, SOD2, MNDA, SCGB2A2, SCPEP1, HLA-DQA1,
GABARAPL1, HOXB2, PDZK1IP1, CA12, S100A8, TUBA4A, MSRB1, STAM, S100A9, AKR1C3, SERPING1, CD74, AKR1C1, DCN, HLA-F, CLTB, CLEC2B, DPP4, GLRX, CYB5R1, PLBD1, CSTA, TMEM176B, UBB, LORICRIN,
DSE, PRKAR2B, PPP1R3C, YPEL5, CXCL10, CXCL9, C3, HLA-E, PSMD2, WFS1, CALML3, KRT23, S100A2, HSPA6, SERPINB2, SLC30A1, RCAN2, LPAR6, RTN3, PLAAT4, YBX3, HLA-C, STC1, NRIP3, TUBB6,
VAMP8, HLA-B, GJA1, AFF1, DEGS1, IL15RA, NIBAN1, PSMD12, NDRG1, GRN, AKR1C2, UCP2, IDO1, MXI1, SYBU, BLVRB, SESN1, F13A1, LTF, CD55, EMC3, ALDH2, GADD45A, S100A11, TAP1,
CTSH, SFRP4, USP15, KRT5, DCLK1, FCGBP, PSMD11, OLFML3, GTF2B, HSPA4L, CXCL8, CD99, WFDC2, CUL2, SUPV3L1, ITGAM, PPT2, TENT5A, LYPD3, C1QTNF3, FOXC1, SAT1, MAP2K1, CXCL11, CCN5,
CHORDC1, REEP1, IFIT3, PCSK5, PRRG4, AP1G1, FGL2, PELO, PKM, SORBS1, FHOD3, CFH, PPP1R1A, TRIM22, SELENBP1, RIT1, TUBB2B, MMP7, TFDP2, AAMDC, SERPINI1, SCGB1D2, CNOT4, CALCOCO2, BEX1,
ATP6V0E1, GHITM, SERINC1, ABHD4, COL4A5, CFD, MIR22HG, FBXO3, HTRA1, ATG4A, MTCH1, SLC7A8, CTH, TNFAIP6, ABCF3, IFNGR1, RAB8A, RCAN1, SFN, TXN, SNX10, FGFR1, SLC7A7, GCH1, GCLM,
PIN1, RNASET2, USP3, TUFT1, ADGRG2, CTSS, TNFSF13, TMEM59, NT5C3A, PSMD1, HMGN5, CETN2, ABCC5, CXCR4, NQO2, KCTD9, ECM2, DNAJA1, GADD45G, C1S, PIEZO2, PLPPR4, SQSTM1, TBC1D9, ATP6V1A,
LYN, DENND1B, HOXB7, KRT2, PIR, DNAJC12, SCN3A, RNASE6, TSPYL2, BPHL, NR4A2, CLDN10, LMAN2L, BSDC1, NID2, HLA-DPA1, FNBP1L, WDR48, WARS1, PDGFRL, OGA, BEX4, GSR, ANKRD10, PCOLCE2,
VAV3, BTN3A1, COQ10B, ACOT13, AKAP8, ZNF468, PLIN2, APOL1, DHX40, ARID4B, ASNS, DHDDS, IL10RA, MAOB, BTG3, SSPN, ZNF14, CCNA1, GLUL, RNASE2, SOAT1, SUCO, RRAGC, HBP1

Decreased expression (248):
MAGEA3, DLK1, MYBL1, CDC20, SFRP1, IMPDH2, MAGEA12, RELB, CCNA2, NEK2, MSLN, MRPL12, IGFBP2, CIRBP, CDC25B, SPRY2, TNNC1, ATP8A1, TIMM9, FABP7, IGF2BP3, GNAS, PLK1, ADO, CLIC3,
PRKDC, PBX1, KRT7, IGFBP4, NUCKS1, NES, EPB41L4B, HMMR, CNDP2, NFATC3, PRR16, CPS1, BIRC5, CCN2, AREG, DLGAP5, SCAND1, COL4A3, LRIG1, CCNB2, VCAM1, PXMP2, MYBPC1, CDC42EP3, RFTN1,
TRIP13, XYLT1, ADGRG6, LGALS4, CEP55, DEFA5, AHCY, GAPDH, LMNB2, SLC38A1, C7, XIC, TYMS, MRPS16, KIF20A, ELOVL6, CCDC85B, MELK, SEPTIN9, BUB1, UBE2C, ADGRE5, TSPAN4, TFF1, LGALS1,
MUC2, ENO3, MRPL19, SPINK4, UGT2B17, HMGB2, H1-10, FIS1, RAMP1, F2R, CLDN3, DMAC2L, NR2F1, SOBP, ASPM, CAD, DKK1, H1-0, ATIC, OXLD1, EFNB2, NPM3, FZD5, METRN, KIF15,
CIAPIN1, CPNE1, AUTS2, TTN, ANXA3, CADPS2, SLC25A13, TOP2A, CHMP4A, FABP1, APMAP, TM4SF1, ZNF226, STUB1, RMDN1, SYCP2, APOLD1, MUC16, GINS1, KIF18B, MCM7, ZYX, DYNLL1, PLGRKT, PTCH1,
MYL2, IARS2, LSM6, RARRES1, PFKL, UBE2S, FASN, KIF4A, FLNB, BOP1, SUCLG2, HACD1, HPCAL1, FOXM1, SAMD4A, MAD2L1, MYO5C, TACC3, RPL36, TPX2, TAF15, SLC24A3, PDLIM5, GALE, NFE2L2,
NUP37, PIP5K1B, E2F5, NFIB, ARHGEF10, CDKN3, RIOX2, PCK2, GREB1, SKP2, KRT20, UTP14A, CENPF, EGR2, ARPC1B, USP13, ATP5MC2, RGS13, MXRA7, TNFRSF17, ERBB2, MEX3D, UGT2B28, TRAF3, CBS,
COQ2, SNRPD1, SMAD2, HMGCS2, MTA1, TMEM223, KLHL41, UPF3A, TKTL1, PRMT1, ETFB, DCPS, PLCB3, CSRP3, CLTA, ESRP1, FKBP11, MRPL24, UBE2G2, CLCA1, ODC1, PPP2R5C, OXA1L, HAND2-AS1, RPS6KA2,
RFC3, SORL1, URB1, PRIM1, TGFB1I1, SLC39A4, VPS72, TXNL4A, HSD17B2, FKBP10, PAX5, TSEN2, CD58, SCG5, RBL1, HAUS4, IMPACT, IRS2, GATA6, KLRK1, MTERF3, MAGEA4, ENPP2, MCM4, EHHADH,
BGN, PGF, TNC, FUS, PTGS2, PSRC1, TPTE, GARRE1, DET1, MYH2, GTSE1, TPM3, GPSM2, SPRED2, SUV39H1, PRKCA, SMARCD2, CEP63, PLA2G7, CCNF, PLCB1, ADH1B, NT5E
